Set: BRD-K57930080_4-(3,4-dimethoxyphenyl)pyridine hydrobromide WG-7_HA1E_24.0_h_10.0_um
Species: Homo sapiens
Database: Harmonizome dataset LINCS L1000 CMAP Signatures of Differentially Expressed Genes for Small Molecules
Set type: small molecule perturbation
Association: gene-small molecule associations by differential expression of gene following small molecule perturbation
Measurement: gene expression by L1000 assay

Increased expression (46):
1060P11.3 ABCG1 ALOX5AP AUTS2 CHI3L1 CHN1 COL5A1 CXCL10 CXCL13 DLG5 DUSP1 EPAS1 FEZ1 FHL1 GPM6A GPR183 IDO1 ITGB2 KIF5C KLK5 LDOC1 MEIS1 MEIS2 MMP9 MXRA7
PCOLCE PDE4B PDP1 PDZD2 PENK PMP22 PRKCQ PTN PTP4A3 RBFOX2 RGS1 SAMSN1 SCD5 SLC1A3 SMYD3 STAT3 SULF1 TARP TMSB15A TPST2 TRIM13

Decreased expression (38):
- AKR1B10 (aldo-keto reductase family 1 member B10)
- ALDH1A1 (aldehyde dehydrogenase 1 family member A1)
- BZW2 (basic leucine zipper and W2 domains 2)
- CAST (calpastatin)
- CD24 (CD24 molecule)
- CXCL1 (C-X-C motif chemokine ligand 1)
- CXCL8 (C-X-C motif chemokine ligand 8)
- DHRS2 (dehydrogenase/reductase 2)
- EIF5B (eukaryotic translation initiation factor 5B)
- EMP1 (epithelial membrane protein 1)
- FABP7 (fatty acid binding protein 7)
- GALNT3 (polypeptide N-acetylgalactosaminyltransferase 3)
- GLIPR1 (GLI pathogenesis related 1)
- HES1 (hes family bHLH transcription factor 1)
- IL1R1 (interleukin 1 receptor type 1)
- KRT15 (keratin 15)
- KRT5 (keratin 5)
- KRT6A (keratin 6A)
- MBD2 (methyl-CpG binding domain protein 2)
- MPO (myeloperoxidase)
- NCALD (neurocalcin delta)
- PAN2 (poly(A) specific ribonuclease subunit PAN2)
- PCSK1 (proprotein convertase subtilisin/kexin type 1)
- PSCA (prostate stem cell antigen)
- QPCT (glutaminyl-peptide cyclotransferase)
- RNF167 (ring finger protein 167)
- SCNN1A (sodium channel epithelial 1 subunit alpha)
- SERPINB5 (serpin family B member 5)
- SLC39A8 (solute carrier family 39 member 8)
- SPINK1 (serine peptidase inhibitor Kazal type 1)
- STX1A (syntaxin 1A)
- TACSTD2 (tumor associated calcium signal transducer 2)
- TCN1 (transcobalamin 1)
- TMT1A (thiol methyltransferase 1A)
- TPD52 (tumor protein D52)
- TXNDC9 (thioredoxin domain containing 9)
- TXNL1 (thioredoxin like 1)
- UGDH (UDP-glucose 6-dehydrogenase)
